Organism: Homo sapiens
Source: Harmonizome dataset LINCS L1000 CMAP Signatures of Differentially Expressed Genes for Small Molecules
Set type: small molecule perturbation
Association: gene-small molecule associations by differential expression of gene following small molecule perturbation
Measurement: gene expression by L1000 assay

Increased expression (16):
- ARMCX3 (armadillo repeat containing X-linked 3)
- ASS1 (argininosuccinate synthase 1)
- ATF3 (activating transcription factor 3)
- BNIP3 (BCL2 interacting protein 3)
- CEBPG (CCAAT enhancer binding protein gamma)
- DDIT4 (DNA damage inducible transcript 4)
- F2RL1 (F2R like trypsin receptor 1)
- GDF15 (growth differentiation factor 15)
- HSPA6 (heat shock protein family A (Hsp70) member 6)
- KDM3A (lysine demethylase 3A)
- KLF4 (KLF transcription factor 4)
- MAFF (MAF bZIP transcription factor F)
- MAP1LC3B (microtubule associated protein 1 light chain 3 beta)
- NUPR1 (nuclear protein 1, transcriptional regulator)
- PCK2 (phosphoenolpyruvate carboxykinase 2, mitochondrial)
- PHLDA2 (pleckstrin homology like domain family A member 2)

Decreased expression (3):
C2CD5, TOP2A, AURKA

Gene set: BRD-K19295594_-666_A375_6.0_h_11.1_um
